Bicalutamide_A-172
Homo sapiens, Harmonizome dataset Tahoe Therapeutics Tahoe 100M Perturbation Atlas

Bicalutamide perturbation in A-172 cell line (Tahoe Therapeutics)

Set type: drug perturbation
Association: gene-drug perturbation associations by differential expression of gene following drug perturbation
Measurement: gene expression by RNA-seq

Increased expression (100):
- AKAP12 (A-kinase anchoring protein 12)
- SERPINE1 (serpin family E member 1)
- ABCA1 (ATP binding cassette subfamily A member 1)
- IGFBP3 (insulin like growth factor binding protein 3)
- COL8A1 (collagen type VIII alpha 1 chain)
- IFIT3 (interferon induced protein with tetratricopeptide repeats 3)
- DST (dystonin)
- DCBLD2 (discoidin, CUB and LCCL domain containing 2)
- PLOD2 (procollagen-lysine,2-oxoglutarate 5-dioxygenase 2)
- TRIO (trio Rho guanine nucleotide exchange factor)
- IFIT2 (interferon induced protein with tetratricopeptide repeats 2)
- TPM3 (tropomyosin 3)
- NFE2L1 (NFE2 like bZIP transcription factor 1)
- VEGFA (vascular endothelial growth factor A)
- SAMD9 (sterile alpha motif domain containing 9)
- UAP1 (UDP-N-acetylglucosamine pyrophosphorylase 1)
- ADAM9 (ADAM metallopeptidase domain 9)
- COL5A1 (collagen type V alpha 1 chain)
- MSN (moesin)
- CACNA2D3 (calcium voltage-gated channel auxiliary subunit alpha2delta 3)
- RAI14 (retinoic acid induced 14)
- COL4A1 (collagen type IV alpha 1 chain)
- PPP1R15A (protein phosphatase 1 regulatory subunit 15A)
- FAM13A (family with sequence similarity 13 member A)
- ITGA2 (integrin subunit alpha 2)
- PDE4D (phosphodiesterase 4D)
- ELL2 (elongation factor for RNA polymerase II 2)
- IFIT1 (interferon induced protein with tetratricopeptide repeats 1)
- NAV1 (neuron navigator 1)
- YWHAQ (tyrosine 3-monooxygenase/tryptophan 5-monooxygenase activation protein theta)
- TNIP1 (TNFAIP3 interacting protein 1)
- SPTBN1 (spectrin beta, non-erythrocytic 1)
- MCFD2 (multiple coagulation factor deficiency 2, ER cargo receptor complex subunit)
- ZFP36L1 (ZFP36 like 1 zinc finger CCCH-type)
- EEF1A1 (eukaryotic translation elongation factor 1 alpha 1)
- ASPH (aspartate beta-hydroxylase)
- CLU (clusterin)
- MYH9 (myosin heavy chain 9)
- TXNIP (thioredoxin interacting protein)
- TMF1 (TATA element modulatory factor 1)
- VEGFC (vascular endothelial growth factor C)
- HDAC9 (histone deacetylase 9)
- ITPRID2 (ITPR interacting domain containing 2)
- EZR (ezrin)
- FN1 (fibronectin 1)
- ARL15 (ARF like GTPase 15)
- MX2 (MX dynamin like GTPase 2)
- ANKRD36 (ankyrin repeat domain 36)
- SETD5 (SET domain containing 5)
- ARRDC3 (arrestin domain containing 3)
- RSAD2 (radical S-adenosyl methionine domain containing 2)
- ERRFI1 (ERBB receptor feedback inhibitor 1)
- GOLM1 (golgi membrane protein 1)
- DIRAS3 (DIRAS family GTPase 3)
- UBXN4 (UBX domain protein 4)
- LIMCH1 (LIM and calponin homology domains 1)
- OAS3 (2'-5'-oligoadenylate synthetase 3)
- SYTL3 (synaptotagmin like 3)
- SPDL1 (spindle apparatus coiled-coil protein 1)
- RYR2 (ryanodine receptor 2)
- BHLHE40 (basic helix-loop-helix family member e40)
- HERC5 (HECT and RLD domain containing E3 ubiquitin protein ligase 5)
- HSP90AA1 (heat shock protein 90 alpha family class A member 1)
- UBA6 (ubiquitin like modifier activating enzyme 6)
- TFPI (tissue factor pathway inhibitor)
- IMMP2L (inner mitochondrial membrane peptidase subunit 2)
- ZNF292 (zinc finger protein 292)
- SLC22A23 (solute carrier family 22 member 23)
- BCLAF1 (BCL2 associated transcription factor 1)
- ZC3HAV1 (zinc finger CCCH-type containing, antiviral 1)
- BNIP3 (BCL2 interacting protein 3)
- PSD3 (pleckstrin and Sec7 domain containing 3)
- FER (FER tyrosine kinase)
- B2M (beta-2-microglobulin)
- DSTN (destrin, actin depolymerizing factor)
- PPFIBP1 (PPFIB scaffold protein 1)
- ABCC4 (ATP binding cassette subfamily C member 4 (PEL blood group))
- OPTN (optineurin)
- SPATS2L (spermatogenesis associated serine rich 2 like)
- MAP4K4 (mitogen-activated protein kinase kinase kinase kinase 4)
- RHBDF2 (rhomboid 5 homolog 2)
- ANO6 (anoctamin 6)
- BOD1L1 (biorientation of chromosomes in cell division 1 like 1)
- MAP1B (microtubule associated protein 1B)
- PLAT (plasminogen activator, tissue type)
- ATF4 (activating transcription factor 4)
- EHBP1 (EH domain binding protein 1)
- HILPDA (hypoxia inducible lipid droplet associated)
- ENO2 (enolase 2)
- TENT5A (terminal nucleotidyltransferase 5A)
- LAMB1 (laminin subunit beta 1)
- TNNT1 (troponin T1, slow skeletal type)
- DSPP (dentin sialophosphoprotein)
- CLIP4 (CAP-Gly domain containing linker protein family member 4)
- ANKRD36C (ankyrin repeat domain 36C)
- KDM6A (lysine demethylase 6A)
- SRRM1 (serine and arginine repetitive matrix 1)
- ZFP36 (ZFP36 zinc finger CCCH-type)
- ADAMTS6 (ADAM metallopeptidase with thrombospondin type 1 motif 6)
- MACF1 (microtubule actin crosslinking factor 1)

Decreased expression (100):
- HSPA5 (heat shock protein family A (Hsp70) member 5)
- GAPDH (glyceraldehyde-3-phosphate dehydrogenase)
- VIM (vimentin)
- TMSB10 (thymosin beta 10)
- SQSTM1 (sequestosome 1)
- MT2A (metallothionein 2A)
- LOX (lysyl oxidase)
- CSTB (cystatin B)
- LMNA (lamin A/C)
- KCNMA1 (potassium calcium-activated channel subfamily M alpha 1)
- SCD (stearoyl-CoA desaturase)
- S100A10 (S100 calcium binding protein A10)
- THBS2 (thrombospondin 2)
- CCND1 (cyclin D1)
- TPT1 (tumor protein, translationally-controlled 1)
- PODXL (podocalyxin like)
- ACTG1 (actin gamma 1)
- S100A6 (S100 calcium binding protein A6)
- PTMA (prothymosin alpha)
- ANXA2 (annexin A2)
- LOC112694756 (uncharaterized LOC112694756)
- FBXL7 (F-box and leucine rich repeat protein 7)
- NAP1L1 (nucleosome assembly protein 1 like 1)
- FBN1 (fibrillin 1)
- HLA-B (major histocompatibility complex, class I, B)
- TMSB4X (thymosin beta 4 X-linked)
- RHOBTB3 (Rho related BTB domain containing 3)
- HLA-E (major histocompatibility complex, class I, E)
- LOXL2 (lysyl oxidase like 2)
- AHNAK (AHNAK nucleoprotein)
- CAVIN1 (caveolae associated protein 1)
- IRF2BP2 (interferon regulatory factor 2 binding protein 2)
- RPL23 (ribosomal protein L23)
- RPS24 (ribosomal protein S24)
- EIF1 (eukaryotic translation initiation factor 1)
- VDAC1 (voltage dependent anion channel 1)
- MARCKS (myristoylated alanine rich protein kinase C substrate)
- ARL6IP1 (ARL6 interacting reticulophagy regulator 1)
- HDLBP (high density lipoprotein binding protein)
- RPL35A (ribosomal protein L35a)
- RPLP1 (ribosomal protein lateral stalk subunit P1)
- FTH1 (ferritin heavy chain 1)
- RAB1A (RAB1A, member RAS oncogene family)
- RPL28 (ribosomal protein L28)
- CANX (calnexin)
- AKT3 (AKT serine/threonine kinase 3)
- RPS3 (ribosomal protein S3)
- FSTL1 (follistatin like 1)
- S100A4 (S100 calcium binding protein A4)
- NUFIP2 (nuclear FMR1 interacting protein 2)
- ARF1 (ARF GTPase 1)
- NAV2 (neuron navigator 2)
- SLC25A37 (solute carrier family 25 member 37)
- MDM2 (MDM2 proto-oncogene)
- LDHA (lactate dehydrogenase A)
- FLNA (filamin A)
- RPL12 (ribosomal protein L12)
- TPM4 (tropomyosin 4)
- ANKRD10 (ankyrin repeat domain 10)
- UBC (ubiquitin C)
- EEF2 (eukaryotic translation elongation factor 2)
- KDM3A (lysine demethylase 3A)
- SLC38A1 (solute carrier family 38 member 1)
- BACE2 (beta-secretase 2)
- DLG1 (discs large MAGUK scaffold protein 1)
- COL3A1 (collagen type III alpha 1 chain)
- ERO1A (endoplasmic reticulum oxidoreductase 1 alpha)
- PGK1 (phosphoglycerate kinase 1)
- TAOK1 (TAO kinase 1)
- ZNF207 (zinc finger protein 207)
- HIP1 (huntingtin interacting protein 1)
- TAGLN2 (transgelin 2)
- RPL34 (ribosomal protein L34)
- CAPN2 (calpain 2)
- BBX (BBX high mobility group box domain containing)
- RACK1 (receptor for activated C kinase 1)
- CALM1 (calmodulin 1)
- LGALS1 (galectin 1)
- RPLP2 (ribosomal protein lateral stalk subunit P2)
- RPL26 (ribosomal protein L26)
- RPS8 (ribosomal protein S8)
- CD99 (CD99 molecule (Xg blood group))
- RPS5 (ribosomal protein S5)
- TUBB (tubulin beta class I)
- DPYSL2 (dihydropyrimidinase like 2)
- HLA-C (major histocompatibility complex, class I, C)
- PDXK (pyridoxal kinase)
- SPARC (secreted protein acidic and cysteine rich)
- RPL19 (ribosomal protein L19)
- GNAS (GNAS complex locus)
- PRRC2C (proline rich coiled-coil 2C)
- RPS19 (ribosomal protein S19)
- PSMB7 (proteasome 20S subunit beta 7)
- GNAI2 (G protein subunit alpha i2)
- DNAJC1 (DnaJ heat shock protein family (Hsp40) member C1)
- RAB7A (RAB7A, member RAS oncogene family)
- RPLP0 (ribosomal protein lateral stalk subunit P0)
- ARPC2 (actin related protein 2/3 complex subunit 2)
- RPS16 (ribosomal protein S16)
- UBE2I (ubiquitin conjugating enzyme E2 I)
